Gene list: Skov3 Ovarian Non-Coding Dnm3Os GSE104295 1
Species: Homo sapiens
Database: Enrichr library RNAseq Automatic GEO Signatures Human
Study: GSE104295
Set type: genes differentially expressed between conditions of a GEO RNA-seq study

Up-regulated or higher (250):
PPIF, ZNF43, IL1RAP, TMC7, LUZP1, TGM4, CLCN5, RP11-755J8.1, STK40, SYNE1, BTRC, CARD10, DCBLD2, DCBLD1, CRYBG2, TNRC6A, WNT2B, PITPNM2, IFIT3, COL4A4, TIMM9P2, GPR26, IGF2BP3, EVC, IRS2,
AL135787.1, ANKRD52, RP11-500M8.7, GBP1, RP11-477E3.2, AC010970.2, TRPV1, DICER1, APOL2, TRIM69, SCML2, YWHAZP4, BMP2K, RP11-977G19.10, MOV10, IL31RA, APOL6, PBOV1, EPG5, TSPAN2, RP11-831F12.3, RASSF5, SLC15A3, MYBL1, C1orf116,
ZBTB34, RGPD2, MDN1, RP11-32B5.1, NUAK2, TRIM21, ZNF257, ALOX12P1, ZNF723, ANKHD1-EIF4EBP3, CHIC1, PKD1P1, LRRC43, CH507-9B2.3, ZNF107, DDX60L, SLC35E1P1, VCL, PDZD2, ZNF681, IFI35, ARL2-SNX15, AFG3L1P, MTRNR2L8, MTRNR2L12,
GRINA, SHANK3, SDHCP3, MOG, HEG1, ZCCHC2, ABCC5, RP11-745O10.4, ABCC10, NBPF26, MTRNR2L6, RSPRY1, OSTCP8, TMED5, MTRNR2L1, PLXND1, ANKRD33B, ZNF714, APOL1, TM6SF2, HMGA2, ABL2, C4BPA, CST6, NDUFB8P2,
TGM5, FNIP2, FIGN, PARP10, GREB1L, TSC22D2, PGM2L1, ZMIZ2, HYCC2, SAMD9, PRICKLE1, RBMS2, PARP14, TLL2, AL513122.2, MTRNR2L10, EPGN, ZNF91, PPP2R1B, MAP3K14, RGPD6, CBX5P1, AVL9, RP11-777B9.5, HECTD3,
AC010287.1, TYMP, MTCO1P40, CARNMT1, MTF1, BCL2L1, RP11-1212A22.4, AC003002.6, FUT3, CEMIP2, ZNF626, PSKH1, CXCR5, PRR14L, AL022397.1, TMCC1, CDSN, RP11-235E17.2, RP11-690I21.3, ITGB3, ZNF595, GPRC5A, CCDC9B, PCDHGC3, ABCA1,
LMCD1, TRIM58, IGF2BP2, ZNF100, PLAC8L1, DDAH1, ZNF138, OTUB2, RP11-210N13.1, RPUSD4, MTRNR2L11, PODXL, OXTR, KRT8, ENTPD7, TINAGL1, ME3, IFITM3, CTAGE8, MGAT5B, TGM2, FHOD3, SEC14L1, CREB5, ROR1,
KIAA0319L, IRS1, RTL10, PXN, PTPRB, PADI4, TENT5A, RP11-343C2.9, MTRNR2L4, KLF7, ZNFX1, ATP10A, UBASH3B, DCLK3, PLEKHM1, CTD-2568A17.1, RPAP1, RP5-864K19.6, RP11-10F11.3, SP100, AMER1, PHLPP2, MAP3K7CL, FAM222B, TRIM6-TRIM34,
CTC-479C5.12, RPL36A-HNRNPH2, FAM156B, PDLIM1, RP11-512M8.5, PUDP, RNF38, CLTCL1, ACER1, SHISA5, XXBAC-B562F10.11, SSH2, IFI27L1, CLU, NLRC5, MSTO2P, ANKRD13B, FHIP2A, AC008074.1, IFITM2, MTAPP2, GBP3, TRIM14, TECPR2, RP11-359H18.2,
RP11-192H23.4, SP110, C1QTNF6, PTGER1, FN1, OSMR, MICAL3, LY6E, AGO4, FES, SLC38A7, AC009060.2, ELFN2, CHD7, AGO2, HERC6, NOTCH2, GXYLT1, LMBR1L, CPLX1, DENND11, DTX3L, STAT2, MTCL1, CPM

Down-regulated or lower (250):
RAB27A, SMC2, RPA3, MYLK4, C12orf57, LEPR, KBTBD2, RCC1L, IRAK4, SPSB1, SNX7, ENO1P4, MMP1, EEIG2, ANKS6, TRIM59, C3orf80, MXD3, ADGRL3, SPATA25, NDRG4, PPP1R14C, NUCKS1, CENPA, H6PD,
EGR1, AC013264.1, HIPK3, TMEM168, ACOX1, TBC1D13, ANKRD13C, PIMREG, RAB11FIP2, CYB561D1, CDKN2D, CADM2, MAPKAPK3, TMEM214, DEPDC1, EFCAB7, MAP3K6, TMPRSS15, ZNF165, DNAJC22, GOLIM4, DIXDC1, RETREG1, DHFR, HES1,
CNNM4, MDFIC, PSIP1, LLNLF-173C4.2, ZNF740, KIF20A, BCHE, GLRX5, ATAD5, PMAIP1, CCNE1, SLC2A13, FRRS1, ZNF816-ZNF321P, CNTRL, ARHGEF6, CENPF, PMS2P10, DPYD, CRYL1, ARPP19, BORCS7, GULP1, CIART, SP6,
DEPDC1B, TC2N, STX16-NPEPL1, RALY, ZNF322, CFAP46, BDH2, ESPNP, KLHL20, DHFRP1, ZNF768, KLHL36, ZNF354C, WIF1, TCIM, FBXO33, FRG1JP, CLTRN, CDC25C, AC145212.1, TUSC1, DOK4, PI4K2B, RRAGA, HGD,
PSMD10, TK2, PPP1R1B, BMI1, CERK, MRPL42P4, HOXA13, RNF139, SNRPN, CARHSP1, CCNB2, EIF2AK3, TRPC3, HEY1, TCERG1, DLGAP5, KIF20B, GOLM2, RBBP9, NEBL, ZBED10P, VAMP4, CEP70, ACSL4, ZNF300,
KLF2, EFNB1, SGO2, PPCS, MAP6, CAMK2N2, HINT3, PRH1-PRR4, RAB27B, ZDHHC13, LRRC61, ARPIN, SYCE2, FLOT1, THBD, KCTD11, SERF1B, MLLT11, NUMBL, MRAP2, PITPNA, AC136352.3, PHYH, TIMM10B, CTBS,
FANCI, GOPC, ZFYVE16, NAA30, ATL3, FAM81A, CENPW, AGL, BPHL, HMMR, HMG20B, ISY1-RAB43, MMP10, THAP5, FBXO4, MTCH2, ETNK1, OR2T32P, AMTN, RAB28, NPIPA7, ERCC8, PTEN, HPF1, TPRG1L,
HOXA10, LANCL2, WDR76, FBXO5, APIP, AL928654.7, RAB11FIP4, UHMK1, H4C3, STAG3L4, RP11-345J4.3, NCAM2, NUSAP1, TRMT6, ZBED11, NEDD8-MDP1, C1orf198, GCAT, SUDS3, DCPS, CLDN12, SH3BGRL, MED30, LIN7A, ZNF813,
CMTM6, PBK, LHPP, JPT2, DGCR2, LRRCC1, CDKN2C, CIB1, ADTRP, DDX42, ACOT1, SEC14L2, LRATD2, GRB7, CENPE, H4C1, KCTD10, RHBDL3, H2AZ2, ADGRG5, GPBP1L1, BECN1, THRA, VASN, PTP4A3,
RIOK3, SPEF1, TEF, CDCA2, MTMR11, ARB2A, MPZL3, ACTL10, GRAMD4, MAPK11, GPA33, RCOR2, GNAZ, PIH1D1, FOS, THRB, CH17-39B16.1, DAZAP2, SLC39A6, TM2D1, NEURL1B, ARHGEF37, SMIM14, APH1B, UCHL1
